# etodolac

Organism: Homo sapiens
Source: DSigDB
Evidence: expression signature from Connectivity Map microarrays

Down in HL60 cells (1):
ERLIN1

Up in MCF7 cells (1):
- S100A8 (S100 calcium binding protein A8)
